CRCGN014_HEPG2_3H:H08
Homo sapiens, Harmonizome dataset Carcinogenome Chemical Perturbation Carcinogenicity Signatures

1-[2,2-dichloro-1-(4-ethylphenyl)ethyl]-4-ethylbenzene 40.6 um perturbation at 3 h in HEPG2 (Carcinogenome)

Set type: small molecule perturbation
Association: gene-small molecule perturbation associations by differential expression of gene following small molecule perturbation
Measurement: gene expression by L1000 assay

Increased expression (36):
DDIT4, PPARG, EGR1, IER3, TREM1, MLLT11, DIPK1A, TRIB1, ABCC5, RPL39L, ILK, FOSL1, P4HTM, E2F2, HERC6, CBR3, MYC, ICAM1, CXCR4, ERO1A, ZFP36, IKBKE, DHX29, RRP8, RHOA,
BACE2, NOSIP, MKNK1, ANO1, HBEGF, TIAM1, SYNM, TCFL5, RASSF2, ZNF589, NFKBIA

Decreased expression (29):
- PPP2R5E (protein phosphatase 2 regulatory subunit B'epsilon)
- ST6GALNAC2 (ST6 N-acetylgalactosaminide alpha-2,6-sialyltransferase 2)
- DNAJC15 (DnaJ heat shock protein family (Hsp40) member C15)
- COG2 (component of oligomeric golgi complex 2)
- CDC25B (cell division cycle 25B)
- HACD3 (3-hydroxyacyl-CoA dehydratase 3)
- LDHD (lactate dehydrogenase D)
- FGFR4 (fibroblast growth factor receptor 4)
- IARS2 (isoleucyl-tRNA synthetase 2, mitochondrial)
- TBC1D31 (TBC1 domain family member 31)
- TXNDC9 (thioredoxin domain containing 9)
- LYPLA1 (lysophospholipase 1)
- TBX2 (T-box transcription factor 2)
- NGRN (neugrin, neurite outgrowth associated)
- CD58 (CD58 molecule)
- AZGP1 (alpha-2-glycoprotein 1, zinc-binding)
- SLC35F2 (solute carrier family 35 member F2)
- EIF5 (eukaryotic translation initiation factor 5)
- PDHX (pyruvate dehydrogenase complex component X)
- DNAJC11 (DnaJ heat shock protein family (Hsp40) member C11)
- FZD6 (frizzled class receptor 6)
- TNRC6B (trinucleotide repeat containing adaptor 6B)
- AGL (amylo-alpha-1,6-glucosidase and 4-alpha-glucanotransferase)
- RHEB (Ras homolog, mTORC1 binding)
- APIP (APAF1 interacting protein)
- CAAP1 (caspase activity and apoptosis inhibitor 1)
- DNMT1 (DNA methyltransferase 1)
- TGFB3 (transforming growth factor beta 3)
- AP5M1 (adaptor related protein complex 5 subunit mu 1)
